Organism: Homo sapiens
Source: Harmonizome dataset CM4AI KOLF21J CRISPRi Gene Perturbation Atlas
Set type: gene perturbation
Association: gene-gene perturbation associations by differential expression of gene A following perturbation of gene B
Measurement: gene expression by RNA-seq

Increased expression (231):
MAP3K7CL, PAX3, PAX7, OLFM4, RSPO3, ARSF, ADAMTSL5, TPSD1, ZNF556, OC90, CDKN2B, OR2AG1, USP26, FBXL8, NPPB, TXNDC8, SCGB3A1, DNASE1L2, CELA3B, TM4SF20, BLK, OR1C1, SPINK13, IL23R, KRTAP12-1,
SNAI2, GRM6, CD33, TSSK1B, TMEM52B, DBH, GHRH, RNASE6, RNASE9, TREML1, MPL, SP9, ACY3, SPACA3, NMUR2, ABCA6, TDO2, FGF3, NEUROD2, LOC122455340, CD300LF, SPI1, STMN4, ASB9, GC,
OR7D2, KL, CSAG1, MSGN1, AANAT, ROPN1B, CIMIP4, LINC02268, RBM33-DT, PRRT1B, EZHIP, MEIOSIN, VEGFD, H1-6, GBP4, VCX3A, C9, DEFB1, PCDHB11, PRB4, PCDHA8, ACOT1, IZUMO4, PTTG2, P2RY6,
FOLR1, PTGDR2, SCN10A, CDSN, PIWIL3, C1QTNF9, SEMA3G, BARHL1, APOBEC1, TFEC, CBLN3, LIX1, SLC6A18, IL17B, OR52N5, KLF2, HMGCS2, WNT7A, BCO1, MS4A7, CHI3L2, ANKS4B, KLK12, BTNL8, EBLN1,
PRKACG, GAB4, CLIC2, CATIP, EDN1, ZNF541, CST5, CST2, PROK1, TBX1, ALDH3A1, HPGDS, LAMB3, LMX1B, PPP1R27, CLEC18B, DRC7, LY6G6C, LRRC25, PHACTR3, CHIT1, LY96, ITGB3, C7orf33, PLA2G12B,
DLX2, CTSF, SLC38A3, GP1BB, PMP2, AGR2, GRAP2, FCN1, CHRM4, POTEE, IL10RA, MMP13, MMP10, ERMN, MMP12, EPO, EPX, CARD9, DBX2, ACSM5, PCDHB6, TSPAN32, HTR6, CNGB1, NUP210L,
ZNF575, IGDCC3, ZSCAN9, ATP5MGL, KCNK10, GABRA3, PCDHAC1, SPCS3, RFTN2, ZC3H7A, AATF, MAPKAPK5, SYNE1, PDK3, DDT, LMO4, VIM, C2CD4D, MPIG6B, SLC43A2, NOS2, PCDHGA9, ORM2, ADAM29, ASB14,
EIF2S3B, NXN, TSEN34, GLIPR2, GNG10, ARHGAP35, TMED7, SHC1, MPZL1, PPP1R13B, QARS1, POLA1, HAO2, FKBP6, CANX, ALOX15B, SHOX2, DCAF12, JAKMIP2, LIPT1, WDR35, KDM4C, PIK3R5, ZFAND5, MRPL11,
PYROXD2, KCND2, ZNG1E, NAMPT, GNAI1, MLANA, MAGI1, AP3M1, TULP2, THAP11, NDRG2, SLC4A2, TMEM41B, HAPLN1, CDH18, IQSEC3, ARHGAP11A, PTPN1, ECI2, ZNF557, GMPS, TRIP12, TOGARAM2, FSAF1, KLF6,
SMAD7, WWTR1, FAM3C, ZNF354B, USP8, SAPCD2

Decreased expression (112):
- SMPD3 (sphingomyelin phosphodiesterase 3)
- EGFL6 (EGF like domain multiple 6)
- CACNA1F (calcium voltage-gated channel subunit alpha1 F)
- RASSF6 (Ras association domain family member 6)
- LENG9 (leukocyte receptor cluster member 9)
- PCDHB9 (protocadherin beta 9)
- OR2A25 (olfactory receptor family 2 subfamily A member 25)
- LOXL4 (lysyl oxidase like 4)
- ASCL2 (achaete-scute family bHLH transcription factor 2)
- CMPK2 (cytidine/uridine monophosphate kinase 2)
- AMER2 (APC membrane recruitment protein 2)
- SP100 (SP100 nuclear body protein)
- PROZ (protein Z, vitamin K dependent plasma glycoprotein)
- DDX53 (DEAD-box helicase 53)
- HBA2 (hemoglobin subunit alpha 2)
- MGAM2 (maltase-glucoamylase 2 (putative))
- SPINK4 (serine peptidase inhibitor Kazal type 4)
- BSND (barttin CLCNK type accessory subunit beta)
- SLC28A2 (solute carrier family 28 member 2)
- TTLL2 (tubulin tyrosine ligase like 2)
- TSGA13 (testis specific 13)
- LURAP1L (leucine rich adaptor protein 1 like)
- OXT (oxytocin/neurophysin I prepropeptide)
- MMP20 (matrix metallopeptidase 20)
- LOC105378220
- MAGEB17 (MAGE family member B17)
- CHRFAM7A (CHRNA7 (exons 5-10) and FAM7A (exons A-E) fusion)
- IRAG2 (inositol 1,4,5-triphosphate receptor associated 2)
- CFAP276 (cilia and flagella associated protein 276)
- ANKRD61 (ankyrin repeat domain 61)
- FATE1 (fetal and adult testis expressed 1)
- DUSP8 (dual specificity phosphatase 8)
- NT5DC4 (5'-nucleotidase domain containing 4)
- DNAH12 (dynein axonemal heavy chain 12)
- CPNE8-AS1 (CPNE8 antisense RNA 1)
- CAPSL (calcyphosine like)
- MEIS1 (Meis homeobox 1)
- PKD2L1 (polycystin 2 like 1, transient receptor potential cation channel)
- SMLR1 (small leucine rich protein 1)
- EXOC1L (exocyst complex component 1 like)
- OR56A1 (olfactory receptor family 56 subfamily A member 1)
- KISS1R (KISS1 receptor)
- DDX42 (DEAD-box helicase 42)
- TMEM82 (transmembrane protein 82)
- CELA2B (chymotrypsin like elastase 2B)
- CD101 (CD101 molecule)
- DCPH1 (damage control phosphatase 1)
- SLC35B2 (solute carrier family 35 member B2)
- ALCAM (activated leukocyte cell adhesion molecule)
- ZNF689 (zinc finger protein 689)
- CLNS1A (chloride nucleotide-sensitive channel 1A)
- RAB18 (RAB18, member RAS oncogene family)
- TP53INP2 (tumor protein p53 inducible nuclear protein 2)
- MTF1 (metal regulatory transcription factor 1)
- RBM10 (RNA binding motif protein 10)
- ZC2HC1C (zinc finger C2HC-type containing 1C)
- JAG1 (jagged canonical Notch ligand 1)
- PLAC9 (placenta associated 9)
- BCS1L (BCS1 ubiquinol-cytochrome c reductase complex chaperone)
- SECISBP2L (SECIS binding protein 2 like)
- MAP2K5-DT (MAP2K5 divergent transcript)
- PLSCR2 (phospholipid scramblase 2)
- ZNF581 (zinc finger protein 581)
- CLP1 (cleavage factor polyribonucleotide kinase subunit 1)
- RNF215 (ring finger protein 215)
- UNC5CL (unc-5 family C-terminal like)
- HIGD1A (HIG1 hypoxia inducible domain family member 1A)
- NCCRP1 (NCCRP1, F-box associated domain containing)
- NOM1 (nucleolar protein with MIF4G domain 1)
- NLRP2 (NLR family pyrin domain containing 2)
- FBXL20 (F-box and leucine rich repeat protein 20)
- MTHFS (methenyltetrahydrofolate synthetase)
- CLDN10 (claudin 10)
- PDE4DIP (phosphodiesterase 4D interacting protein)
- C14orf39 (chromosome 14 open reading frame 39)
- INPP5K (inositol polyphosphate-5-phosphatase K)
- C1QBP (complement C1q binding protein)
- CLEC2L (C-type lectin domain family 2 member L)
- SMCHD1 (structural maintenance of chromosomes flexible hinge domain containing 1)
- XK (X-linked Kx blood group antigen, Kell and VPS13A binding protein)
- H4C1 (H4 clustered histone 1)
- ARHGEF5 (Rho guanine nucleotide exchange factor 5)
- MED1 (mediator complex subunit 1)
- ZNF521 (zinc finger protein 521)
- NAPEPLD (N-acyl phosphatidylethanolamine phospholipase D)
- PARD6B (par-6 family cell polarity regulator beta)
- SCGB2B2 (secretoglobin family 2B member 2)
- SYNE4 (spectrin repeat containing nuclear envelope family member 4)
- TRPV2 (transient receptor potential cation channel subfamily V member 2)
- ATP5PF (ATP synthase peripheral stalk subunit F6)
- PEPD (peptidase D)
- BAIAP3 (BAI1 associated protein 3)
- PRSS51 (serine protease 51)
- APLN (apelin)
- SLC10A4 (solute carrier family 10 member 4)
- RPL3 (ribosomal protein L3)
- KCNQ2 (potassium voltage-gated channel subfamily Q member 2)
- STRIP1 (striatin interacting protein 1)
- ZFPM2 (zinc finger protein, FOG family member 2)
- TMEM74B (transmembrane protein 74B)
- ZNF195 (zinc finger protein 195)
- FBRS (fibrosin)
- ZNF214 (zinc finger protein 214)
- H3C1 (H3 clustered histone 1)
- PACC1 (proton activated chloride channel 1)
- ANAPC11 (anaphase promoting complex subunit 11)
- CCDC178 (coiled-coil domain containing 178)
- ZNF587B (zinc finger protein 587B)
- CCDC107 (coiled-coil domain containing 107)
- CNBP (CCHC-type zinc finger nucleic acid binding protein)
- TIGD5 (tigger transposable element derived 5)
- EPHB2 (EPH receptor B2)

Set: RTN2
reticulon 2. This gene belongs to the family of reticulon encoding genes. Reticulons are necessary for proper generation of tubular endoplasmic reticulum and likely play a role in intracellular vesicular transport. Alternatively spliced transcript variants encoding different isoforms have been identified. Mutations at this locus have been associated with autosomal dominant spastic paraplegia-12. [provided by RefSeq, Apr 2012] (NCBI Entrez Gene Database, 6253)
